Set: AD-99-SN88_0.01uM
Species: Homo sapiens
Database: Harmonizome dataset NIBR DRUG-seq U2OS MoA Box Gene Expression Profiles
Description: Dose=0.01uM, Bisindolylmaleimide I, Leucine-Rich Repeat Kinase 2 (LRRK2;Dardarin) Inhibitors;Protein Kinase C (PKC) Inhibitors;CDK4/Cyclin D1 Inhibitors targeting CCND1, CDK4, PRKCG, PRKCH, PRKCI, PRKCZ, RPS6KA1, RPS6KA2, RPS6KA3, RPS6KB2, LRRK2 (Novartis, 2396)
Link: https://pubchem.ncbi.nlm.nih.gov/compound/2396
Set type: drug perturbation
Association: gene-drug perturbation associations by differential expression of gene following drug perturbation
Measurement: gene expression by RNA-seq

Increased expression (24):
- PPDPF (pancreatic progenitor cell differentiation and proliferation factor)
- RNF181 (ring finger protein 181)
- CFAP53 (cilia and flagella associated protein 53)
- FAU (FAU ubiquitin like and ribosomal protein S30 fusion)
- MYL12B (myosin light chain 12B)
- NDUFB11 (NADH:ubiquinone oxidoreductase subunit B11)
- CDC20 (cell division cycle 20)
- SNRPD2 (small nuclear ribonucleoprotein D2 polypeptide)
- RPS11 (ribosomal protein S11)
- DDTL (D-dopachrome tautomerase like)
- NDUFB6 (NADH:ubiquinone oxidoreductase subunit B6)
- GGT1 (gamma-glutamyltransferase 1)
- CCNB1 (cyclin B1)
- TMEM258 (transmembrane protein 258)
- RPS13 (ribosomal protein S13)
- NUDT21 (nudix hydrolase 21)
- YWHAB (tyrosine 3-monooxygenase/tryptophan 5-monooxygenase activation protein beta)
- TMSB10 (thymosin beta 10)
- RPS7 (ribosomal protein S7)
- PTTG1 (PTTG1 regulator of sister chromatid separation, securin)
- KBTBD8 (kelch repeat and BTB domain containing 8)
- RPL19 (ribosomal protein L19)
- PSMB3 (proteasome 20S subunit beta 3)
- IFI27L2 (interferon alpha inducible protein 27 like 2)

Decreased expression (13):
RABL6, HSPA1B, CACNB3, EEF2, GNPAT, BRF2, ALDH9A1, PLIN2, BRMS1L, PLXNB2, PTGES2, HRNR, HIF1AN
